Organism: Homo sapiens
Source: Enrichr library LINCS L1000 Chem Pert
Set type: genes differentially expressed after treatment with a drug or compound
Resource: https://clue.io/

Up-regulated or higher (80):
- ALDOC (aldolase, fructose-bisphosphate C)
- CNOT6 (CCR4-NOT transcription complex subunit 6)
- TAF6 (TATA-box binding protein associated factor 6)
- DYNC2LI1 (dynein cytoplasmic 2 light intermediate chain 1)
- TRIM13 (tripartite motif containing 13)
- DCAF10 (DDB1 and CUL4 associated factor 10)
- ADGRE5 (adhesion G protein-coupled receptor E5)
- ADD3 (adducin 3)
- CCL25 (C-C motif chemokine ligand 25)
- ADCK2 (aarF domain containing kinase 2)
- MVB12B (multivesicular body subunit 12B)
- ASMT (acetylserotonin O-methyltransferase)
- ANXA2P1 (annexin A2 pseudogene 1)
- ATP6V0C (ATPase H+ transporting V0 subunit c)
- LMO4 (LIM domain only 4)
- ARHGAP25 (Rho GTPase activating protein 25)
- MARS1 (methionyl-tRNA synthetase 1)
- DTNA (dystrobrevin alpha)
- ASRGL1 (asparaginase and isoaspartyl peptidase 1)
- CEP104 (centrosomal protein 104)
- RAB11FIP2 (RAB11 family interacting protein 2)
- COX7B (cytochrome c oxidase subunit 7B)
- ENPP1 (ectonucleotide pyrophosphatase/phosphodiesterase 1)
- ITGB4 (integrin subunit beta 4)
- ITGB2 (integrin subunit beta 2)
- HAVCR1 (hepatitis A virus cellular receptor 1)
- ZNHIT2 (zinc finger HIT-type containing 2)
- COL8A2 (collagen type VIII alpha 2 chain)
- SLC27A3 (solute carrier family 27 member 3)
- C2CD5 (C2 calcium dependent domain containing 5)
- DDX52 (DExD-box helicase 52)
- ASPN (asporin)
- BAZ2A (bromodomain adjacent to zinc finger domain 2A)
- MAP2K2 (mitogen-activated protein kinase kinase 2)
- ACTL8 (actin like 8)
- ZNF783 (zinc finger protein 783)
- COIL (coilin)
- MFNG (MFNG O-fucosylpeptide 3-beta-N-acetylglucosaminyltransferase)
- ABCC8 (ATP binding cassette subfamily C member 8)
- CLCNKB (chloride voltage-gated channel Kb)
- XPNPEP1 (X-prolyl aminopeptidase 1)
- ATP6V1C1 (ATPase H+ transporting V1 subunit C1)
- CHCHD7 (coiled-coil-helix-coiled-coil-helix domain containing 7)
- ERG28 (ergosterol biosynthesis 28 homolog)
- CACNA1I (calcium voltage-gated channel subunit alpha1 I)
- TAF1D (TATA-box binding protein associated factor, RNA polymerase I subunit D)
- MTCL1 (microtubule crosslinking factor 1)
- ASS1 (argininosuccinate synthase 1)
- ERLIN1 (ER lipid raft associated 1)
- DPT (dermatopontin)
- ITGB5 (integrin subunit beta 5)
- CD3G (CD3 gamma subunit of T-cell receptor complex)
- CMPK1 (cytidine/uridine monophosphate kinase 1)
- DHRS12 (dehydrogenase/reductase 12)
- GRID2 (glutamate ionotropic receptor delta type subunit 2)
- COX7A2 (cytochrome c oxidase subunit 7A2)
- FUBP1 (far upstream element binding protein 1)
- ADCY2 (adenylate cyclase 2)
- RBM15B (RNA binding motif protein 15B)
- BBX (BBX high mobility group box domain containing)
- CD33 (CD33 molecule)
- NR3C1 (nuclear receptor subfamily 3 group C member 1)
- NPAS2 (neuronal PAS domain protein 2)
- ATF4 (activating transcription factor 4)
- EAF2 (ELL associated factor 2)
- KPNB1 (karyopherin subunit beta 1)
- HEMK1 (HemK methyltransferase 1, mitochondrial release factors N(5)-glutamine)
- APEH (acylaminoacyl-peptide hydrolase)
- ZNF79 (zinc finger protein 79)
- CMAS (cytidine monophosphate N-acetylneuraminic acid synthetase)
- CBLL1 (Cbl proto-oncogene like 1)
- IL27RA (interleukin 27 receptor subunit alpha)
- CD4 (CD4 molecule)
- SLC25A13 (solute carrier family 25 member 13)
- ADH5 (alcohol dehydrogenase 5 (class III), chi polypeptide)
- APBB2 (amyloid beta precursor protein binding family B member 2)
- FRMPD4 (FERM and PDZ domain containing 4)
- SNCA (synuclein alpha)
- COX7C (cytochrome c oxidase subunit 7C)
- CDH3 (cadherin 3)

Down-regulated or lower (70):
ACSL5, ADRA1A, ADRB3, ALDH9A1, ALDOA, ASGR2, ASPM, ASXL2, ATG9A, ATP2B2, ATRX, ATXN10, AURKA, BBS4, CCHCR1, CCL8, CCND3, CD84, CD86, CDC40, CDK10, CIAPIN1, COG7, CORO1A, CREB3L1,
CTDP1, DIMT1, DNAH3, DNAJB1, DNASE1L1, DR1, EBAG9, ECEL1, EED, EML3, ETHE1, FSHB, FXYD7, GOSR2, GPR153, GPX7, GRM1, GYPA, HTR5A, IGHM, IL16, KCND3, KLHL20, KLHL21, KRTAP9-9,
LAMB4, LHCGR, MPZL1, NR0B1, NR0B2, OPRM1, PHGDH, PKLR, PRKCD, RC3H2, RNH1, RPL18, SLC26A1, SNHG20, SZRD1, TMCO1, TRAM2, TSPAN6, TSPOAP1, WASHC3

Gene set: CPC006 CL34 6H-BRD-A81541225-10.0
